Facilitates Quantitative Bv-2 Transcriptomes GSE75714 1
Mus musculus, Enrichr library RNAseq Automatic GEO Signatures Mouse

Study: GSE75714
Set type: genes differentially expressed between conditions of a GEO RNA-seq study

Up-regulated or higher (250):
Abcc5, Abhd17c, Abtb2, Acod1, Acp2, Acsl1, Adamts1, Adora2b, Atf3, Atg9a, Bcl2a1b, Bcl2a1d, Bcl2l11, Bcl3, Birc3, Btg2, C3, C5ar1, C9orf72, Ca13, Ccdc71l, Ccl2, Ccl3, Ccl4, Ccl7,
Ccl9, Ccrl2, Cd14, Cd40, Cd69, Cdc42ep2, Cebpd, Cemip2, Cflar, Cish, Clec12a, Clec2d, Clec4d, Clec4e, Cmpk2, Cry1, Csf3, Csrnp1, Cxcl10, Cxcl2, Cybb, Cyria, Dcbld2, Dgat2, Dnmt3l,
Dram1, Dtx3l, Dusp16, Dusp2, Dusp8, Ehd1, Ell2, Ets2, F3, Fam241a, Filip1l, Flnb, Fosl2, Fyb1, Gadd45a, Gbp2, Gch1, Gdf15, Gpr84, Grap, Gsap, H2-Q4, Hcar2, Helz2, Herpud1,
Hilpda, Hip1r, Cpd, Hp, Hpn, Hsd17b7, Icam1, Icosl, Ier2, Ier3, Ifi211, Ifit1, Ifit3, Igsf6, Ikbke, Il1a, Il1b, Il1rn, Il27, Il36a, Il6, Insig1, Irak2, Irak3, Irf7,
Irf9, Irgm1, Isg15, Itga5, Jdp2, Jun, Junb, Jund, Kctd12, Kdm4a, Klf7, Ksr1, Lacc1, Lcn2, Lcp2, Ldlr, Lgals9, Lilrb4a, Lilrb4b, Lpcat2, Lrrc25, Lrrc8d, Maff, Malt1, Map3k8,
Mapkapk2, Marcksl1, Marco, Mfap3l, Micall2, Mmp13, Mrpl52, Msmo1, Mtmr14, Mx2, Nadk, Nfe2l2, Nfkb1, Nfkb2, Nfkbia, Nfkbib, Nfkbiz, Nlrp3, Nod2, Nos2, Notch1, Ntng2, Oas2, Oasl1, Oasl2,
Odc1, Id3, Osgin2, Osm, Parp14, Parp9, Pde4b, Pdgfb, Peli1, Phlda1, Pik3ap1, Pik3r5, Pilra, Pilrb1, Pilrb2, Pim1, Plagl2, Plaur, Plekhm3, Plk2, Plpp1, Plscr1, Polr3d, Ppfibp2, Ppt2,
Pstpip2, Ptafr, Ptgs2, Ptprj, Rab11fip1, Rab20, Rab32, Ralgds, Rapgef2, Rasgef1b, Relb, Rffl, Rhbdf2, Rhoc, Rhoq, Rassf4, Ripk2, Zfp36, Rnf213, RP24-560O24.2, Rsad2, Rtp4, Saa3, Sdc4, Serpine1,
Sgk3, Skil, Slc11a2, Slc15a3, Slc2a1, Slc2a6, Slc31a2, Slc4a7, Slc7a11, Slfn2, Slpi, Snx20, Socs3, Sod2, Spata13, Spi1, Sqstm1, Src, St3gal1, Stk40, Stx11, Susd6, Swap70, Tarm1, Tent5c,
Tet2, Tfec, Tgm2, Ticam1, Tlr2, Tmem132a, Tnf, Tnfaip2, Tnfaip3, Tnfrsf1b, Tnfrsf8, Tnip1, Tnip3, Tor3a, Traf1, Trem1, Treml4, Trim13, Usp18, Vasp, Xylt2, Zc3h12a, Zc3h12c, Zfp811, Znrf1

Down-regulated or lower (250):
Cdc6, Zdhhc14, Usp2, Slc25a45, Fhod1, Cdk19, Nr0b2, Tle3, Entrep1, Tlr13, Nlrc3, Fam78a, Pax3, Slc26a11, Sesn1, Etv5, Camk2a, Gpr183, Dab2, Gcnt1, Sorbs1, Recql4, Sbf2, Efr3b, Abhd15,
Fbxl20, Gins3, Nanos1, Cytip, Arsg, Plekho1, Frmd4b, Plau, Arrb1, 9930012K11Rik, Chst10, Kif21b, Zfp36l2, Rab40c, Erhrt-ps, Tmem86a, Slc6a6, Syne3, Sec14l1, Frat1, Lzts2, Frat2, Pwwp2b, Dpcd, Lrrc75a,
Irag2, Kctd12b, Pygb, 1700025G04Rik, Tmem268, Lpcat1, E2f8, Cd180, Castor2, Tob1, Nuak1, Rmnd5b, H3c8, Ccnd1, Afap1l1, Msh6, Hip1, S1pr1, Jaml, Slc37a2, Abcg1, Pgcka1, Etv1, Klf10, Eepd1,
Mafb, Rassf2, Ehd4, Emp1, Pcdhac2, Gpr176, Uaca, St8sia4, Cnr2, Nfatc2, Dnmt3a, Bmf, Il6ra, Rere, Rubcnl, Atmin, Zbtb16, Tfeb, Asb4, H2bc21, Thbd, Rnf144b, Irf2bp2, Fblim1, Ptpro,
Klhl6, Nfam1, Lfng, Itpr1, Il6st, Xbp1, Pgbd5, Tnfaip8l2, Mylip, Dennd2c, Plekhm1, Abcd1, Cd200r1, Slc46a3, Rab11fip5, Ttc7, Eps8, Eola1, AC149090.1, Hdac9, Arl4c, Arhgap24, Snx29, Ssh2, Gna15,
Nceh1, Nav1, Dusp7, Dusp6, Ldb1, Plxnb2, Lyl1, Gm10171, Inpp5d, Lratd2, Stard9, Ncoa1, Ncoa3, Mxd4, Fbxw4, Zfp395, Rassf3, Apobec1, Cpt1a, Cbx2, Klrg2, Coro7, Tspan14, Arhgap45, Rasgrp3,
Sh3pxd2a, Rab3il1, 6430548M08Rik, Susd3, Samd1, P2rx7, Sipa1, Sipa1l2, Wdhd1, Cdc14a, Fcgr3, Bcar3, Pfkm, Bhlhe41, Rgs2, Gm27029, Amz1, Dipk1a, Cd300lb, Mertk, Scd2, Cxcr4, Coq10a, Tmem38b, Sash3,
Rab7b, Snx30, Mical1, Slc40a1, Iqsec3, Cd84, Selenbp1, Tbc1d4, Map3k1, Lmo2, Tmem273, Tango2, Nck2, Ankrd37, H2bc14, Zfp385a, Cd28, Stx2, Kdsr, Clspn, Rxra, Tec, Tifab, Man1c1, Abcd2,
Nrp1, Lrp1, Add3, Vgll4, P2ry1, Dab2ip, 2900026A02Rik, Rnase4, Maf, Daglb, Kifc3, Lat2, Pwwp3a, St6gal1, Card14, Cerk, Tmem154, E2f2, Mknk2, Nectin1, Rasa3, Pald1, Brca1, Cebpa, Aagab,
Kbtbd11, Ptgs1, Sgk1, Sft2d2, Gpr146, Tmem158, Rap2a, Stard8, Paqr7, Mef2c, Kank2, Otulinl, Rin2, Ctdsp2, Zfp60, Vsir, Arg1, Rgs7bp, Lbh, Sfxn5, Sorl1, Nek6, Lsm7, Rap2b, Traf3ip3
